# gallamine triethiodide-1375

Organism: Homo sapiens
Source: Enrichr library Old CMAP
Set type: genes differentially expressed after treatment with a drug or compound
Resource: http://www.broadinstitute.org/cmap/

Up-regulated or higher (100):
ABCC6 ABL2 ADAP1 AFF1 ANP32A ARHGAP33 ATG2A ATXN2 BST1 C1QTNF1 CACNA2D3 CFAP74 CUBN DLK2 DLX2 DNAJC4 DUS2 DUSP10 DXO EHD1 EML2 ENPP2 FANCF FASTK FBXW4
FLJ10213 FSCN1 GADD45B GAST GFER GIT1 GLS GNS GOSR2 GPR107 GRM8 HGF HLCS IGFBP7 KCNH4 KRT37 LGALS8 LOC652147 LPP MAP4K1 MAST2 MBD1 METTL13 MXRA8 MYO9B
MZF1 NEFH NFX1 NIPAL2 NT5DC3 NTRK3 NUDT4 P2RX5 PAFAH1B3 PCBD1 PCIF1 PCSK1N PECAM1 PEX10 PIAS4 PIDD1 PLCD1 PLEKHG3 PPP1R7 PRPF6 PSG9 PUS7L RAB35 RAB5C RANBP10
RASSF4 RHOQ RIN3 RUNX1T1 SHFL SLC16A3 SLC22A5 SLF2 SMG5 SMG9 SMPD2 SPHK1 SPN SPPL2B SRD5A1 SRSF11 STK17B TCAF1 TFAP4 TFCP2L1 TRABD TRAPPC14 TRIM9 ZGPAT ZMYM2

Down-regulated or lower (100):
WDR7 KIF20B SLC25A24 ASF1B ZNF274 NSUN3 EDEM3 TSEN34 ZNF611 SIRT6 ITGAV RNF125 NEDD8 C9orf40 OVGP1 CTNNAL1 TNF RBM6 GINS4 PTPN4 FBXL4 CEP170B ATP8B1 AGL PPM1G
GMPPB ZNF91 GUSBP3 KIF18B TMBIM4 TMEM14A GATAD2A CHST2 SREK1 OGFRL1 CLDND1 NTAQ1 TMEM38B PDXDC1 FIG4 XPA LYRM2 SAP130 MLYCD PIM2 ERCC3 ACO1 CHUK STAC TRIM8
PHACTR4 ADM SUZ12P1 NHEJ1 RBMX2 ACADM KCNS1 GOLPH3L SLC12A2 LZTR1 PEX12 SERINC1 APH1A ARHGAP4 USP20 CDC42SE1 RASSF2 NUCLEOLIN PELI2 RBBP5 MCTP1 HDAC9 HIRA P2RX1 CD81
RUFY2 TMEM135 ZNF408 CRTAP GMCL1 UBE2NL NEU1 TMEM123 VPS37B ZNF14 ASB8 RPAP3 TMEM158 DCAF10 PNRC1 PIK3R5 LILRA6 USP32 TOPORS HMGB3P1 ABHD3 CPOX ZNF264 P4HA1 RFWD3
